Organism: Homo sapiens
Source: Enrichr library LINCS L1000 Chem Pert
Set type: genes differentially expressed after treatment with a drug or compound
Resource: https://clue.io/

Up-regulated or higher (92):
- HLTF (helicase like transcription factor)
- ZNF83 (zinc finger protein 83)
- SYNE2 (spectrin repeat containing nuclear envelope protein 2)
- BMP8A (bone morphogenetic protein 8a)
- LYRM1 (LYR motif containing 1)
- PSMD10 (proteasome 26S subunit, non-ATPase 10)
- ZNF862 (zinc finger protein 862)
- GNAS (GNAS complex locus)
- KHDRBS3 (KH RNA binding domain containing, signal transduction associated 3)
- GYG2 (glycogenin 2)
- NOC2L (NOC2 like nucleolar associated transcriptional repressor)
- MRM1 (mitochondrial rRNA methyltransferase 1)
- PNLIPRP2 (pancreatic lipase related protein 2 (gene/pseudogene))
- PKP3 (plakophilin 3)
- ITGB3 (integrin subunit beta 3)
- RPAP1 (RNA polymerase II associated protein 1)
- SYNGR3 (synaptogyrin 3)
- BNC2 (basonuclin zinc finger protein 2)
- APEH (acylaminoacyl-peptide hydrolase)
- ANKRA2 (ankyrin repeat family A member 2)
- PHGDH (phosphoglycerate dehydrogenase)
- CRBN (cereblon)
- RENBP (renin binding protein)
- ALDOB (aldolase, fructose-bisphosphate B)
- BTD (biotinidase)
- ASRGL1 (asparaginase and isoaspartyl peptidase 1)
- DPF2 (double PHD fingers 2)
- IL13RA1 (interleukin 13 receptor subunit alpha 1)
- NREP (neuronal regeneration related protein)
- CIB2 (calcium and integrin binding family member 2)
- CLDN11 (claudin 11)
- COQ8A (coenzyme Q8A)
- CILP (cartilage intermediate layer protein)
- ERGIC3 (ERGIC and golgi 3)
- PMS2P5 (PMS1 homolog 2, mismatch repair system component pseudogene 5)
- DUSP14 (dual specificity phosphatase 14)
- ZNF821 (zinc finger protein 821)
- FBXO9 (F-box protein 9)
- APBB2 (amyloid beta precursor protein binding family B member 2)
- TMEM258 (transmembrane protein 258)
- HSP90B1 (heat shock protein 90 beta family member 1)
- LOC100170939
- CLN3 (CLN3 lysosomal/endosomal transmembrane protein, battenin)
- SLC27A3 (solute carrier family 27 member 3)
- EP300 (EP300 lysine acetyltransferase)
- AKAP8L (A-kinase anchoring protein 8 like)
- CRTAP (cartilage associated protein)
- NR2F6 (nuclear receptor subfamily 2 group F member 6)
- ANKRD12 (ankyrin repeat domain 12)
- ITGA2 (integrin subunit alpha 2)
- FRZB (frizzled related protein)
- TCP11L1 (t-complex 11 like 1)
- HEG1 (heart development protein with EGF like domains 1)
- POLD4 (DNA polymerase delta 4, accessory subunit)
- RARB (retinoic acid receptor beta)
- APOBEC3G (apolipoprotein B mRNA editing enzyme catalytic subunit 3G)
- PTK2B (protein tyrosine kinase 2 beta)
- PRY (PTPN13 like Y-linked)
- HSPH1 (heat shock protein family H (Hsp110) member 1)
- BSPRY (B-box and SPRY domain containing)
- C11ORF48
- AP2S1 (adaptor related protein complex 2 subunit sigma 1)
- ZNF586 (zinc finger protein 586)
- ATP2A2 (ATPase sarcoplasmic/endoplasmic reticulum Ca2+ transporting 2)
- HIPK2 (homeodomain interacting protein kinase 2)
- APLNR (apelin receptor)
- KAT7 (lysine acetyltransferase 7)
- ST3GAL6 (ST3 beta-galactoside alpha-2,3-sialyltransferase 6)
- CDHR1 (cadherin related family member 1)
- CEP97 (centrosomal protein 97)
- CD81 (CD81 molecule)
- LOXL1 (lysyl oxidase like 1)
- C2CD5 (C2 calcium dependent domain containing 5)
- DCLK1 (doublecortin like kinase 1)
- CCKAR (cholecystokinin A receptor)
- PPP2R5D (protein phosphatase 2 regulatory subunit B'delta)
- B3GALT1 (beta-1,3-galactosyltransferase 1)
- PROS1 (protein S)
- ABCA1 (ATP binding cassette subfamily A member 1)
- DICER1 (dicer 1, ribonuclease III)
- CDH15 (cadherin 15)
- PRDX3 (peroxiredoxin 3)
- PPARG (peroxisome proliferator activated receptor gamma)
- METTL4 (methyltransferase 4, N6-adenosine)
- MYLK (myosin light chain kinase)
- ACAA2 (acetyl-CoA acyltransferase 2)
- KCND3 (potassium voltage-gated channel subfamily D member 3)
- PMPCA (peptidase, mitochondrial processing subunit alpha)
- ERLIN1 (ER lipid raft associated 1)
- ADH5 (alcohol dehydrogenase 5 (class III), chi polypeptide)
- ARID1A (AT-rich interaction domain 1A)
- CASKIN2 (CASK interacting protein 2)

Down-regulated or lower (51):
- FOXF1 (forkhead box F1)
- IL1R1 (interleukin 1 receptor type 1)
- CAMK2B (calcium/calmodulin dependent protein kinase II beta)
- CYP1A1 (cytochrome P450 family 1 subfamily A member 1)
- CACNB2 (calcium voltage-gated channel auxiliary subunit beta 2)
- MARS1 (methionyl-tRNA synthetase 1)
- BRD4 (bromodomain containing 4)
- GNAI2 (G protein subunit alpha i2)
- NALF2 (NALCN channel auxiliary factor 2)
- ATG2B (autophagy related 2B)
- TERT (telomerase reverse transcriptase)
- DCUN1D4 (defective in cullin neddylation 1 domain containing 4)
- PRKACA (protein kinase cAMP-activated catalytic subunit alpha)
- AAK1 (AP2 associated kinase 1)
- CALM1 (calmodulin 1)
- DYRK1B (dual specificity tyrosine phosphorylation regulated kinase 1B)
- CDK19 (cyclin dependent kinase 19)
- STK10 (serine/threonine kinase 10)
- CYP51A1 (cytochrome P450 family 51 subfamily A member 1)
- EIF4B (eukaryotic translation initiation factor 4B)
- HUS1 (HUS1 checkpoint clamp component)
- CYLD (CYLD lysine 63 deubiquitinase)
- KDSR (3-ketodihydrosphingosine reductase)
- BABAM2 (BRISC and BRCA1 A complex member 2)
- DNTTIP2 (deoxynucleotidyltransferase terminal interacting protein 2)
- ITGB4 (integrin subunit beta 4)
- APBB2 (amyloid beta precursor protein binding family B member 2)
- ECEL1 (endothelin converting enzyme like 1)
- KAZN (kazrin, periplakin interacting protein)
- CTAG2 (cancer/testis antigen 2)
- ALDH1A2 (aldehyde dehydrogenase 1 family member A2)
- FBXO5 (F-box protein 5)
- LDLRAP1 (low density lipoprotein receptor adaptor protein 1)
- CACNA1C (calcium voltage-gated channel subunit alpha1 C)
- STX1A (syntaxin 1A)
- ERVMER34-1 (endogenous retrovirus group MER34 member 1, envelope)
- CCNB1 (cyclin B1)
- CD7 (CD7 molecule)
- LPGAT1 (lysophosphatidylglycerol acyltransferase 1)
- ELF4 (E74 like ETS transcription factor 4)
- HTRA1 (HtrA serine peptidase 1)
- CTNNA1 (catenin alpha 1)
- G3BP1 (G3BP stress granule assembly factor 1)
- CAPNS1 (calpain small subunit 1)
- CDK10 (cyclin dependent kinase 10)
- ADRA1A (adrenoceptor alpha 1A)
- OXCT1 (3-oxoacid CoA-transferase 1)
- BDH2 (3-hydroxybutyrate dehydrogenase 2)
- CXCR5 (C-X-C motif chemokine receptor 5)
- H4C4 (H4 clustered histone 4)
- KLHL35 (kelch like family member 35)

Set: CPC006 AGS 6H-manumycin a-10.0
